Set: 24hr metformin
Species: Rattus norvegicus
Database: Enrichr library TG GATES 2020
Set type: genes differentially expressed in rat or human cells and tissues after a compound
Resource: https://toxico.nibiohn.go.jp/english/

Genes (150):
- Nceh1 (neutral cholesterol ester hydrolase 1)
- Asb1 (ankyrin repeat and SOCS box-containing 1)
- C8h11orf65 (similar to human chromosome 11 open reading frame 65)
- Khnyn (KH and NYN domain containing)
- Znrf3 (zinc and ring finger 3)
- Mcm4 (minichromosome maintenance complex component 4)
- Ethe1 (ETHE1, persulfide dioxygenase)
- Lcmt1 (leucine carboxyl methyltransferase 1)
- Ca3 (carbonic anhydrase 3)
- Crym (crystallin, mu)
- Rbm39 (RNA binding motif protein 39)
- Birc2 (baculoviral IAP repeat-containing 2)
- Sardh (sarcosine dehydrogenase)
- Msmo1 (methylsterol monooxygenase 1)
- Yars2 (tyrosyl-tRNA synthetase 2)
- Zfp367 (zinc finger protein 367)
- Lrrc8c (leucine rich repeat containing 8 VRAC subunit C)
- Mdp1 (magnesium-dependent phosphatase 1)
- Tanc2 (tetratricopeptide repeat, ankyrin repeat and coiled-coil containing 2)
- Onecut2 (one cut homeobox 2)
- Elovl5 (ELOVL fatty acid elongase 5)
- Homer1 (homer scaffold protein 1)
- Pip4p2 (phosphatidylinositol-4,5-bisphosphate 4-phosphatase 2)
- Hpse (heparanase)
- Jun (Jun proto-oncogene, AP-1 transcription factor subunit)
- Rgs16 (regulator of G-protein signaling 16)
- Ddx60 (DEXD/H-box helicase 60)
- Chtf8 (chromosome transmission fidelity factor 8)
- Slc46a1 (solute carrier family 46 member 1)
- Nrep (neuronal regeneration related protein)
- Herpud1 (homocysteine inducible ER protein with ubiquitin like domain 1)
- Omd (osteomodulin)
- Mvd (mevalonate diphosphate decarboxylase)
- Tnfrsf9 (TNF receptor superfamily member 9)
- Ppp1r3b (protein phosphatase 1, regulatory subunit 3B)
- Slc24a4 (solute carrier family 24 member 4)
- Rtp4 (receptor (chemosensory) transporter protein 4)
- Csf1r (colony stimulating factor 1 receptor)
- E2f1 (E2F transcription factor 1)
- Mcm6 (minichromosome maintenance complex component 6)
- Apoa4 (apolipoprotein A4)
- Akr1c3 (aldo-keto reductase family 1, member C3)
- Pyroxd2 (pyridine nucleotide-disulphide oxidoreductase domain 2)
- Rpia (ribose 5-phosphate isomerase A)
- Rab30 (RAB30, member RAS oncogene family)
- Lox (lysyl oxidase)
- Steap3 (STEAP3 metalloreductase)
- Olr59 (olfactory receptor 59)
- Ccdc77 (coiled-coil domain containing 77)
- Nfe2 (nuclear factor, erythroid 2)
- Fabp5 (fatty acid binding protein 5)
- Gzma (granzyme A)
- Trim24 (tripartite motif-containing 24)
- Cldn10 (claudin 10)
- Ca5a (carbonic anhydrase 5A)
- Ndc1 (NDC1 transmembrane nucleoporin)
- Lbp (lipopolysaccharide binding protein)
- Arl6ip1 (ARL6 interacting reticulophagy regulator 1)
- Slc27a5 (solute carrier family 27 member 5)
- Tom1l2 (target of myb1 like 2 membrane trafficking protein)
- Thoc5 (THO complex subunit 5)
- Abcg5 (ATP binding cassette subfamily G member 5)
- Thrsp (thyroid hormone responsive)
- Prcp (prolylcarboxypeptidase)
- Slco1a6 (solute carrier organic anion transporter family, member 1a6)
- Abcb1a (ATP binding cassette subfamily B member 1A)
- Mpzl2 (myelin protein zero-like 2)
- Decr1 (2,4-dienoyl-CoA reductase 1)
- RT1-CE5 (RT1 class I, locus CE5)
- Pctp (phosphatidylcholine transfer protein)
- Cbx1 (chromobox 1)
- Tagln (transgelin)
- Pcsk9 (proprotein convertase subtilisin/kexin type 9)
- Scd (stearoyl-CoA desaturase)
- Ccnb1 (cyclin B1)
- Eci1 (enoyl-CoA delta isomerase 1)
- Cmtm6 (CKLF-like MARVEL transmembrane domain containing 6)
- Dusp6 (dual specificity phosphatase 6)
- Vegfb (vascular endothelial growth factor B)
- Hmgcr (3-hydroxy-3-methylglutaryl-CoA reductase)
- Pla2g12a (phospholipase A2, group XIIA)
- Agpat3 (1-acylglycerol-3-phosphate O-acyltransferase 3)
- Egr1 (early growth response 1)
- Dguok (deoxyguanosine kinase)
- Abcc3 (ATP binding cassette subfamily C member 3)
- Mthfr (methylenetetrahydrofolate reductase)
- Cyp51 (cytochrome P450, family 51)
- Prmt2ip (PRMT2 interacting protein)
- H6pd (hexose-6-phosphate dehydrogenase (glucose 1-dehydrogenase))
- Mrps33 (mitochondrial ribosomal protein S33)
- Fdft1 (farnesyl diphosphate farnesyl transferase 1)
- Gca (grancalcin)
- Vsig10 (V-set and immunoglobulin domain containing 10)
- Nap1l1 (nucleosome assembly protein 1-like 1)
- Gde1 (glycerophosphodiester phosphodiesterase 1)
- Ssc5d (scavenger receptor cysteine rich family member with 5 domains)
- Enc1 (ectodermal-neural cortex 1)
- Rcan1 (regulator of calcineurin 1)
- Fabp7 (fatty acid binding protein 7)
- Mcm3 (minichromosome maintenance complex component 3)
- St6galnac3 (ST6 N-acetylgalactosaminide alpha-2,6-sialyltransferase 3)
- Uhrf1 (ubiquitin-like with PHD and ring finger domains 1)
- Aif1 (allograft inflammatory factor 1)
- Cry1 (cryptochrome circadian regulator 1)
- Dact2 (dishevelled-binding antagonist of beta-catenin 2)
- Sqle (squalene epoxidase)
- Kif20a (kinesin family member 20A)
- Shmt2 (serine hydroxymethyltransferase 2)
- Cd38 (CD38 molecule)
- Tmt1b (thiol methyltransferase 1B)
- Dnajc12 (DnaJ heat shock protein family (Hsp40) member C12)
- Hsd17b7 (hydroxysteroid (17-beta) dehydrogenase 7)
- Acat2 (acetyl-CoA acetyltransferase 2)
- Ciita (class II, major histocompatibility complex, transactivator)
- AMD2
- Igfbp1 (insulin-like growth factor binding protein 1)
- Pygl (glycogen phosphorylase L)
- Hmgcs1 (3-hydroxy-3-methylglutaryl-CoA synthase 1)
- Acot4 (acyl-CoA thioesterase 4)
- Fdps (farnesyl diphosphate synthase)
- Dhcr7 (7-dehydrocholesterol reductase)
- Chordc1 (cysteine and histidine rich domain containing 1)
- Cux2 (cut-like homeobox 2)
- Pilra (paired immunoglobin-like type 2 receptor alpha)
- Ldhd (lactate dehydrogenase D)
- S1pr2 (sphingosine-1-phosphate receptor 2)
- Ddc (dopa decarboxylase)
- Crem (cAMP responsive element modulator)
- Dimt1 (DIM1 rRNA methyltransferase and ribosome maturation factor)
- Pklr (pyruvate kinase L/R)
- Cyp7a1 (cytochrome P450 family 7 subfamily A member 1)
- Ptprj (protein tyrosine phosphatase, receptor type, J)
- Hsdl2 (hydroxysteroid dehydrogenase like 2)
- Vnn1 (vanin 1)
- Fndc4 (fibronectin type III domain containing 4)
- Vps13b (vacuolar protein sorting 13 homolog B)
- Nectin2 (nectin cell adhesion molecule 2)
- Plcxd2 (phosphatidylinositol-specific phospholipase C, X domain containing 2)
- LOC100912602
- Tmem86a (transmembrane protein 86A)
- Slbp (stem-loop histone mRNA binding protein)
- Idi1 (isopentenyl-diphosphate delta isomerase 1)
- Snap23 (synaptosome associated protein 23)
- Nqo1 (NAD(P)H quinone dehydrogenase 1)
- Stac3 (SH3 and cysteine rich domain 3)
- Pltp (phospholipid transfer protein)
- Csrp1 (cysteine and glycine-rich protein 1)
- Fgf1 (fibroblast growth factor 1)
- Serpina7 (serpin family A member 7)
- Ech1 (enoyl-CoA hydratase 1)
